# Capmatinib_MIA PaCa-2

Organism: Homo sapiens
Source: Harmonizome dataset Tahoe Therapeutics Tahoe 100M Perturbation Atlas
Set type: drug perturbation
Association: gene-drug perturbation associations by differential expression of gene following drug perturbation
Measurement: gene expression by RNA-seq

Capmatinib perturbation in MIA PaCa-2 cell line (Tahoe Therapeutics)

Increased expression (100):
MT2A, GAPDH, RPS12, BIRC3, UBC, RPS4X, MT1E, SPAG9, SQSTM1, ERRFI1, ARRDC3, HSPA8, RPL23, YWHAG, SDC4, RACK1, SPTAN1, ZSWIM6, EMP1, ABTB2, KLF6, RPS27A, RPS8, B2M, JUN,
RPS2, MT1X, EZR, CFLAR, EEF1A1, PTP4A2, RPS27, RPS17, SVIL, RPS3, DDIT4, POFUT4, DIAPH1, RPL12, RPS18, HMOX1, ARL15, HIVEP2, ARIH1, VPS13C, ANGPTL4, RPL5, IFITM1, IQCJ-SCHIP1, FOSB,
PABPN1, RPL26, IFIT1, PDE4D, SHC1, BBS9, SUPT6H, PMEPA1, DNTTIP1, PDIA4, CRY1, TPM3, TNFAIP2, MCL1, CSF3, ARGLU1, EREG, EIF4A1, IRF1, DSCAM, RPL36, ANKRD36, PLEC, CTNND1, DNAJC1,
FAT1, ARFGEF3, NACA, FBXL17, ACTR3, RSAD2, SYAP1, BRD2, DNAJA1, AFDN, ZC3H11A, EXT1, RIPK4, NIN, NFKBIA, RPL3, CXCL3, HNRNPUL2, RPS15, UMAD1, UBAP2L, MINK1, CCL5, NFKB1, DOCK5

Decreased expression (100):
VIM, SEMA3A, SRGAP1, DLG1, CD44, PSD3, PTMA, IMMP2L, EHBP1, RASSF8, IL1RAPL1, SLC4A7, TMSB4X, SLC38A2, NFAT5, HSP90B1, TP63, RAI1, CADM2, FMNL2, EFNA5, GPRC5A, CFAP299, SMURF2, DPYD,
SEMA3C, TSC22D1, GBE1, ZDHHC14, EPHA4, EXOC4, CANX, TANC2, MACF1, CENPF, ACTG1, UAP1, ZMYND8, PDE10A, TMSB10, LRRFIP1, APP, PGK1, ARHGAP5, ZFP36L1, RUNX1, LOXL2, TMEM123, HSPA5, RAD51B,
COL5A2, DENND1A, RAB27B, DOCK11, PTPRF, CSMD3, TXNRD1, PTK2, ERO1A, LMAN1, MAP4, SERPINE1, PABPC1, TTC28, DNER, UBE2E3, KPNB1, ASH1L, AGAP1, SGK1, SDCCAG8, CDK6, VDAC1, WASF2, NR2F1,
PHLDA1, ANKRD11, IBTK, ERC1, MAP1LC3B, RERE, HSP90AA1, PHLDB2, ATRX, POTEF, CMIP, BRWD1, GSK3B, TNS3, ALDH7A1, RAB7A, THSD4, PDIA3, PRRC2B, ADGRG6, ANKRD12, PRG2, LPP, TOP2A, TRIP12
